# AF-62-PI84_1uM

Organism: Homo sapiens
Source: Harmonizome dataset NIBR DRUG-seq U2OS MoA Box Gene Expression Profiles
Set type: drug perturbation
Association: gene-drug perturbation associations by differential expression of gene following drug perturbation
Measurement: gene expression by RNA-seq

Dose=1uM, Ethanone, 1-[1,1'-biphenyl]-4-yl-2-(1H-1,2,4-triazol-1-yl)-, Heme Oxygenase 1 (HO-1) Inhibitors targeting HMOX1 (Novartis, 13603196)

Increased expression (3):
TPSB2, RPL35, ROMO1

Decreased expression (1):
- VRK3 (VRK serine/threonine kinase 3)

Link: https://pubchem.ncbi.nlm.nih.gov/compound/13603196
